Organism: Mus musculus
Source: LncRNA2Target, expression changes after lncRNA knockdown or overexpression

Genes that go up (19):
- Aadac (arylacetamide deacetylase)
- Ano1 (anoctamin 1, calcium activated chloride channel)
- Aox1 (aldehyde oxidase 1)
- Camk4 (calcium/calmodulin-dependent protein kinase IV)
- Cdx2 (caudal type homeobox 2)
- Cpxm2 (carboxypeptidase X, M14 family member 2)
- Dcbld2 (discoidin, CUB and LCCL domain containing 2)
- Krt28 (keratin 28)
- Nr1h3 (nuclear receptor subfamily 1, group H, member 3)
- Pitx1 (paired-like homeodomain transcription factor 1)
- Rnf217 (ring finger protein 217)
- Serpina3g (serine (or cysteine) peptidase inhibitor, clade A, member 3G)
- Smoc2 (SPARC related modular calcium binding 2)
- Snora69 (small nucleolar RNA, H/ACA box 69)
- Sp8 (trans-acting transcription factor 8)
- St3gal6 (ST3 beta-galactoside alpha-2,3-sialyltransferase 6)
- St8sia4 (ST8 alpha-N-acetyl-neuraminide alpha-2,8-sialyltransferase 4)
- Tmem163 (transmembrane protein 163)
- Trmt10a (tRNA methyltransferase 10A)

Genes that go down (3):
Mettl5, Pex39, Scoc

Experiment: linc1618 experiment 171
